CPC002 PC3 24H-pp 2-10.0
Homo sapiens, Enrichr library LINCS L1000 Chem Pert

Set type: genes differentially expressed after treatment with a drug or compound
Resource: https://clue.io/

Up-regulated or higher (74):
- AAK1 (AP2 associated kinase 1)
- ABCC3 (ATP binding cassette subfamily C member 3)
- ADA (adenosine deaminase)
- ADD3 (adducin 3)
- ADGRB1 (adhesion G protein-coupled receptor B1)
- AGFG2 (ArfGAP with FG repeats 2)
- AK2 (adenylate kinase 2)
- ALDH9A1 (aldehyde dehydrogenase 9 family member A1)
- ALDOA (aldolase, fructose-bisphosphate A)
- ANK1 (ankyrin 1)
- AP1S1 (adaptor related protein complex 1 subunit sigma 1)
- AP3B1 (adaptor related protein complex 3 subunit beta 1)
- ARHGAP35 (Rho GTPase activating protein 35)
- ASCL3 (achaete-scute family bHLH transcription factor 3)
- ASMT (acetylserotonin O-methyltransferase)
- ATF4 (activating transcription factor 4)
- AURKA (aurora kinase A)
- BAHD1 (bromo adjacent homology domain containing 1)
- BHLHE40 (basic helix-loop-helix family member e40)
- BMAL1 (basic helix-loop-helix ARNT like 1)
- CA4 (carbonic anhydrase 4)
- CACNB2 (calcium voltage-gated channel auxiliary subunit beta 2)
- CASP10 (caspase 10)
- CCDC144A (coiled-coil domain containing 144A)
- CCNA2 (cyclin A2)
- CD4 (CD4 molecule)
- CDC42 (cell division cycle 42)
- CLDN18 (claudin 18)
- CLEC1B (C-type lectin domain family 1 member B)
- CLN5 (CLN5 lysosomal BMP synthase)
- COMMD4 (COMM domain containing 4)
- CRYZ (crystallin zeta)
- CTNNAL1 (catenin alpha like 1)
- DCUN1D4 (defective in cullin neddylation 1 domain containing 4)
- DPT (dermatopontin)
- EHD2 (EH domain containing 2)
- EIF3A (eukaryotic translation initiation factor 3 subunit A)
- EPN1 (epsin 1)
- FASTKD5 (FASTK mitochondrial RNA regulator 5)
- FBXO11 (F-box protein 11)
- FCAR (Fc alpha receptor)
- FOXM1 (forkhead box M1)
- FRZB (frizzled related protein)
- G3BP2 (G3BP stress granule assembly factor 2)
- GAR1 (GAR1 ribonucleoprotein)
- GRM4 (glutamate metabotropic receptor 4)
- H1-10 (H1.10 linker histone)
- HFE (homeostatic iron regulator)
- IFT81 (intraflagellar transport 81)
- IL16 (interleukin 16)
- KLK8 (kallikrein related peptidase 8)
- LEPR (leptin receptor)
- LINC00472 (long independently transcribed non-coding RNA 472)
- MISP (mitotic spindle positioning)
- NPR2 (natriuretic peptide receptor 2)
- NR0B2 (nuclear receptor subfamily 0 group B member 2)
- NRP2 (neuropilin 2)
- NVL (nuclear VCP like)
- PAF1 (PAF1 component of Paf1/RNA polymerase II complex)
- PCDH1 (protocadherin 1)
- PLS1 (plastin 1)
- PPP1CA (protein phosphatase 1 catalytic subunit alpha)
- PRAF2 (PRA1 domain family member 2)
- QKI (QKI, KH domain containing RNA binding)
- RAE1 (ribonucleic acid export 1)
- SEC61A2 (SEC61 translocon subunit alpha 2)
- SLC25A46 (solute carrier family 25 member 46)
- SMARCA4 (SWI/SNF related BAF chromatin remodeling complex subunit ATPase 4)
- SNTB2 (syntrophin beta 2)
- TCP11L1 (t-complex 11 like 1)
- TCTA (T cell leukemia translocation altered)
- TIPARP (TCDD inducible poly(ADP-ribose) polymerase)
- WIPI1 (WD repeat domain, phosphoinositide interacting 1)
- WSB1 (WD repeat and SOCS box containing 1)

Down-regulated or lower (45):
DAXX, GRN, DDX18, ARHGAP11A, SLC5A6, ALOX12B, ARHGEF40, PTPRC, CALM1, APOE, HSF1, FAM50A, ANK2, BCLAF1, FIRRM, TANC2, CDKN2D, SLC37A4, AKT1, GPR176, ARFIP1, ANXA11, CEP85, MTMR7, AAGAB,
BIN1, ASB1, BMP15, CHAT, DYRK1B, GDF10, ADRB2, CLDN7, GJB5, ASAP3, SCRN1, TALDO1, CDK5RAP3, DR1, GFER, BZW1, CLOCK, IKBKE, ARHGEF18, RNMT
